Organism: Homo sapiens
Source: Harmonizome dataset LINCS L1000 CMAP Signatures of Differentially Expressed Genes for Small Molecules
Set type: small molecule perturbation
Association: gene-small molecule associations by differential expression of gene following small molecule perturbation
Measurement: gene expression by L1000 assay

Increased expression (68):
- 1060P11.3
- ADM (adrenomedullin)
- AKR1C1 (aldo-keto reductase family 1 member C1)
- AKR1C2 (aldo-keto reductase family 1 member C2)
- AKR1C3 (aldo-keto reductase family 1 member C3)
- ALDH1A3 (aldehyde dehydrogenase 1 family member A3)
- ATF3 (activating transcription factor 3)
- BCL2A1 (BCL2 related protein A1)
- BHLHE40 (basic helix-loop-helix family member e40)
- CADM1 (cell adhesion molecule 1)
- CCL20 (C-C motif chemokine ligand 20)
- CCN1 (cellular communication network factor 1)
- CFLAR (CASP8 and FADD like apoptosis regulator)
- CHIC2 (cysteine rich hydrophobic domain 2)
- CITED2 (Cbp/p300 interacting transactivator with ED-rich tail 2)
- CYB5A (cytochrome b5 type A)
- DDX21 (DExD-box helicase 21)
- DEPP1 (DEPP autophagy regulator 1)
- DLC1 (DLC1 Rho GTPase activating protein)
- DUSP1 (dual specificity phosphatase 1)
- DUSP2 (dual specificity phosphatase 2)
- DUSP5 (dual specificity phosphatase 5)
- EFEMP1 (EGF-like fibulin extracellular matrix protein 1)
- EGR1 (early growth response 1)
- EGR2 (early growth response 2)
- EGR3 (early growth response 3)
- EHD4 (EH domain containing 4)
- EMP1 (epithelial membrane protein 1)
- FOSB (FosB proto-oncogene, AP-1 transcription factor subunit)
- GCLC (glutamate-cysteine ligase catalytic subunit)
- GEM (GTP binding protein overexpressed in skeletal muscle)
- GPX3 (glutathione peroxidase 3)
- GSTM3 (glutathione S-transferase mu 3)
- H1-0 (H1.0 linker histone)
- HCAR3 (hydroxycarboxylic acid receptor 3)
- ICAM1 (intercellular adhesion molecule 1)
- ID2 (inhibitor of DNA binding 2)
- ID4 (inhibitor of DNA binding 4)
- IER3 (immediate early response 3)
- JUN (Jun proto-oncogene, AP-1 transcription factor subunit)
- JUNB (JunB proto-oncogene, AP-1 transcription factor subunit)
- KANK1 (KN motif and ankyrin repeat domains 1)
- KLF10 (KLF transcription factor 10)
- KLF6 (KLF transcription factor 6)
- KLF9 (KLF transcription factor 9)
- KLHL21 (kelch like family member 21)
- LIF (LIF interleukin 6 family cytokine)
- MAFF (MAF bZIP transcription factor F)
- MCL1 (MCL1 apoptosis regulator, BCL2 family member)
- MYC (MYC proto-oncogene, bHLH transcription factor)
- NEDD4L (NEDD4 like E3 ubiquitin protein ligase)
- NFIL3 (nuclear factor, interleukin 3 regulated)
- NR4A1 (nuclear receptor subfamily 4 group A member 1)
- NR4A2 (nuclear receptor subfamily 4 group A member 2)
- PER1 (period circadian regulator 1)
- PHLDA1 (pleckstrin homology like domain family A member 1)
- PLAU (plasminogen activator, urokinase)
- PPP1R15A (protein phosphatase 1 regulatory subunit 15A)
- RHOB (ras homolog family member B)
- SERPINE1 (serpin family E member 1)
- SFRP1 (secreted frizzled related protein 1)
- SMAD3 (SMAD family member 3)
- SOD2 (superoxide dismutase 2)
- STC2 (stanniocalcin 2)
- TENT5A (terminal nucleotidyltransferase 5A)
- WEE1 (WEE1 G2 checkpoint kinase)
- ZFP36 (ZFP36 zinc finger CCCH-type)
- ZFP36L1 (ZFP36 like 1 zinc finger CCCH-type)

Decreased expression (33):
- APPBP2 (amyloid beta precursor protein binding protein 2)
- CANT1 (calcium activated nucleotidase 1)
- CEACAM7 (CEA cell adhesion molecule 7)
- DUSP22 (dual specificity phosphatase 22)
- EIF5 (eukaryotic translation initiation factor 5)
- FASTKD5 (FASTK mitochondrial RNA regulator 5)
- FNBP1 (formin binding protein 1)
- FUBP1 (far upstream element binding protein 1)
- GOLGA8A (golgin A8 family member A)
- GOLGA8B (golgin A8 family member B)
- HMGB3 (high mobility group box 3)
- HMGN3 (high mobility group nucleosomal binding domain 3)
- HSPA8 (heat shock protein family A (Hsp70) member 8)
- KIF20A (kinesin family member 20A)
- LPCAT1 (lysophosphatidylcholine acyltransferase 1)
- LUM (lumican)
- MAT2A (methionine adenosyltransferase 2A)
- METTL3 (methyltransferase 3, N6-adenosine-methyltransferase complex catalytic subunit)
- PARP2 (poly(ADP-ribose) polymerase 2)
- PCP4 (Purkinje cell protein 4)
- PLAC8 (placenta associated 8)
- PLK1 (polo like kinase 1)
- PODXL (podocalyxin like)
- PRKCA (protein kinase C alpha)
- RPS11 (ribosomal protein S11)
- SLC33A1 (solute carrier family 33 member 1)
- SLC7A11 (solute carrier family 7 member 11)
- TNNT1 (troponin T1, slow skeletal type)
- TRAPPC3 (trafficking protein particle complex subunit 3)
- TSEN2 (tRNA splicing endonuclease subunit 2)
- TTF1 (transcription termination factor 1)
- VIM (vimentin)
- ZNF302 (zinc finger protein 302)

Set: BRD-K97936712_-666_HEPG2_6.0_h_10.0_um
